# ZSCAN4

Organism: Homo sapiens
Source: CM4AI KOLF21J CRISPRi Gene Perturbation Atlas, Harmonizome

Up-regulated genes (223):
FBXL22, MRGPRF, LRRC15, SLC22A24, ADRA1B, KCNV1, RIMBP2, IMPG1, TNFSF13, RNF112, AMBN, APLN, AOC3, OC90, SLC7A13, MAGEB17, TBC1D20, AKAP3, SLC22A13, SLC36A3, SLC39A2, ANO5, PLGLB2, ENY2, CD34,
IL2RA, NLRP11, CACNB1, SH3TC1, DIRAS2, INTS1, KLK2, NQO1, KLK6, LRRIQ3, ANKDD1A, GJC1, LGR5, GBP4, ETV2, HS3ST6, ADRB2, SPINK9, ASMT, FGF17, NUTM2B, SCGN, MAGEA11, ATP5F1A, MS4A13,
ADGRG3, C4orf33, CYP4B1, PRDM1, HSD3B7, SLC16A2, BAG3, SCARA5, PRICKLE4, ZNF565, NDP, PKD2L1, EFCAB14, UTS2, ADGRG1, TTC16, ZCCHC12, CES1, IL17B, MTMR8, PNLIPRP1, CYP2D6, IL16, ZNF420, HK3,
PCDH8, NAV1, TTR, SHISA8, DIO1, TBX20, ITPKA, ANKRD53, KLHL10, F2R, PCDHA11, ZNF705D, IDO1, TCF7L1, NCOA4, FAIM, IGFL3, C11orf86, TMEM151A, ASB15, ANPEP, SUMF2, CCN5, FCMR, HAMP,
CD244, MYMK, KLHL41, BTNL2, NDUFB9, SBDS, CLEC12A, UCP1, IFNK, HERC1, OR2B6, CCDC190, H2BW2, VIT, ZFP42, CST4, SNTN, OR5A1, MARCOL, SLC26A4, F13B, ZNF90, ODF2L, MDFIC2, SPDYE11,
CD177, AWAT1, COQ10B, ZIM2, LPA, IFITM10, GGACT, DNAJA3, TYRP1, FITM1, C22orf31, GABPB2, SLC30A4, C8orf48, HTR1E, KHDC3L, MRC1, GSC, OR2AG1, PCDHB6, BACE2, APBB1, SLFN11, CIRBP, TMEM236,
PADI6, OR56A3, CIB3, KAZALD1, RNASE9, CST1, DIAPH1, CFI, HMX1, SLC37A2, ERAP1, CDHR4, NDUFAF5, CORIN, CSNK2A3, CBY2, PLA2G4E, ADAMTS10, CXorf65, CMSS1, PHF24, OR5AN1, ITGBL1, SNX32, RBFOX2,
NALF2, FAM131C, AJM1, UNC5C, PRR29, PRL, ATP13A4, PNMA6F, EDARADD, MFAP3L, FOLR2, PNOC, NPHS2, RGL4, GLYATL1B, CHRND, SUN3, TMEM196, KIAA1210, GBA3, AGTR1, POLR2G, ATP6V1D, DNAJC5G, FXYD6,
B3GAT1, TRPM1, IL1R2, DNAAF1, ZSCAN5C, C2orf80, CIMAP2, KCNMB1, FETUB, DEPP1, CYP2A6, PODNL1, DCAF4L1, PDZD2, ZBBX, GPR27, KHDC1L, ANKRD26, MLIP, SCRT1, STMND1, UNC93A, CC2D1A
